LJP006 MCF10A 24H-OSI-027-1.11
Homo sapiens, Enrichr library LINCS L1000 Chem Pert

Set type: genes differentially expressed after treatment with a drug or compound
Resource: https://clue.io/

Up-regulated or higher (100):
TGFBR2 SYNE3 ITPR3 FABP4 TFPI2 ITGB4 SULF1 LTBP1 RRAS DKK3 EFEMP2 MFAP5 WDR45 LAMB3 MICAL1 L1CAM ALDH5A1 ITGA3 PIK3C3 GPX4 DNAJB2 FBLN1 IGBP1 SOX4 F2R
ERBB2 MYL9 MTSS1 TSC22D3 FADS3 DAAM1 NT5E ENO2 GRN MMP1 IDS PINK1 DSP ZC2HC1A CD9 IFITM1 FEZ1 LXN BNIP3L LTBP2 NPIPB3 ARMCX1 RELB ZNF185 CAPN1
LDOC1 FOXN3 SRPX ATP2B4 DARS1 TPP1 FN1 PRAF2 FHL1 TIMP2 EGFR GSN LAMC2 KRT7 ACKR3 DUSP4 FOLR1 SEMA3B AHNAK2 VAT1 POLD4 PBXIP1 ADIRF FAXDC2 IER5
MAFF GAS6 CBLB KDM5B YPEL5 LTBP3 KLHL24 CRIP1 CAMK2N1 TFPI GOLGA8A CCNG2 TIMP3 TNIP1 G0S2 AMIGO2 TRIM8 IRS1 CAPG PNRC1 MUC1 OPTN RTL8C ICAM1 SLC16A7

Down-regulated or lower (104):
MAD2L1, RAB5IF, NOP56, FGFR3, NR2F6, TACC3, SKP2, GAL, RFC5, TOP2A, TRIP13, CDC6, MCAM, RFC4, MKI67, H2AZ1, PHGDH, POLE2, FKBP14, GINS2, LBR, HSPA14, FKBP11, TFRC, ELP5,
NPY, ITGAE, PCLAF, CENPA, APOBEC3B, ASF1B, CCNA2, UBE2S, SNAP25, CENPU, YKT6, PSAT1, VRK1, TMPO, SUB1, CEP55, DDX10, KIF20A, MCM10, GTSE1, TIPIN, AUTS2, DLGAP5, OIP5, UBE2C,
SUV39H1, BIRC5, KIF4A, CCNF, AURKA, HMMR, SERPINI1, VSNL1, PRC1, TYMS, PCNA, MELK, RACGAP1, FOXM1, COL1A2, DTL, CXCL1, DDIT4, CDKN3, MAK16, TSPAN8, KPNA2, CDC25A, EZH2, LEF1,
CSE1L, ANP32E, PRPF4, FEN1, CDC20, PBK, CALML4, MYBL2, SPP1, CDK1, SRSF7, HMGB2, SNRPB, CKS2, SCML1, DBF4, TPD52, LMNB1, ADI1, TPX2, GBP1, RRM2, NEK2, HAT1, PLK1,
GINS1, SMC4, LTF, PRKCB
